Gene set: Harringtonine_LS 180
Species: Homo sapiens
Database: Harmonizome dataset Tahoe Therapeutics Tahoe 100M Perturbation Atlas
Description: Harringtonine perturbation in LS 180 cell line (Tahoe Therapeutics)
Set type: drug perturbation
Association: gene-drug perturbation associations by differential expression of gene following drug perturbation
Measurement: gene expression by RNA-seq

Increased expression (100):
NPSR1, PPP1R15A, EGR1, CXCL8, JUN, VCL, HSP90AA1, TMSB10, ALCAM, ATP1B1, NALF1, CYP1A1, BRD2, CD55, SLC35F3, RNF217, TXNIP, FLNB, GRIN2B, PITPNC1, MYO1E, KLF10, MBNL1, ASPH, NFKBIA,
MUC6, HIVEP2, ZFP36, CXCL3, EGFR, LAMA4, IER2, MUC5AC, CCL20, PDE4D, SQSTM1, SFPQ, RAD51B, NAB1, GREB1L, PDLIM5, ACTG1, PTPRK, LPP, B4GALNT3, PSD3, NR4A1, LOC102724023, SLCO1B3-SLCO1B7, IMMP2L,
EXT1, CXCL1, SVIL, ARRDC4, HNRNPH1, ECT2, EIF4G2, ONECUT3, FHIT, NEDD4L, MYH14, CEACAM5, CLOCK, BIRC3, MYH9, F3, MAML3, SPTAN1, POTEF, PTPRB, MT2A, RCOR1, ANTXR2, PCDH9, LSAMP,
NFKB1, TNFAIP3, BAZ2B, CATSPERB, MCL1, SIK3, CNKSR3, ZSWIM6, CYP3A5, GPBP1, HNRNPA2B1, CXCL2, ROCK2, INTS6, IER3, MPRIP, PPP3CA, RPL37A, MYOF, NRXN3, DCBLD2, SLC2A1, TSC22D2, TOP2A, MAML2

Decreased expression (100):
HSPA5, GAPDH, MDM2, GOLGA4, HSP90B1, TNFRSF10B, SLC7A11, PABPC1, EREG, LDHA, GDF15, FTH1, FAM13A, KDM3A, NDRG1, GFPT1, SLC12A2, ZFAND3, P4HA1, GADD45A, MON2, RNF43, PRAG1, KDM7A, SCD,
COG5, EIF1, GPRC5A, BTBD9, RBPJ, ZNF292, TPT1, RNF145, SEC31A, LOC112694756, NEBL, HSD17B12, BHLHE40, MBNL2, RAB1A, GARS1, IARS1, KITLG, CANX, TRIM2, PCDHB16, HSPD1, ASCC3, TPD52, DSPP,
TGFBR2, TXNRD1, CDPF1, SEC24D, ANKRD11, FNDC3B, RPLP0, PRSS3, P4HB, PTEN, PCCA, KLF3, WDR45B, RBM39, AP3B1, TM9SF3, HDLBP, ANXA2, HSP90AB1, ERO1A, SREBF2, DDIT4, ZNF654, FBXW7, LMAN1,
RPL35A, ESRP1, DERA, PDIA3, BIRC6, USP3, CD44, DDB2, INSIG1, ARFGEF2, PIK3C2A, COPB1, TNKS, COPA, RPS24, KLF5, RPL34, TNS4, BCKDHB, RLF, NCOR1, RRBP1, GPHN, CD46, RNMT
